Organism: Mus musculus
Source: Enrichr library HDSigDB Mouse 2021
Set type: gene signatures collected for Huntington's disease research
Resource: https://www.hdinhd.org/

Genes (453):
Pitpnb Snx29 Htt Pde4d Zzef1 Coa5 Arhgap21 Otud7b Crkl Nr2c2 Hdlbp Rttn Ano6 Hmbox1 Usp34 Acad11 Dennd5a Scaper Btbd7 Slc36a4 Clasp2 Mtor Virma Atp10d Atp11a
Inppl1 Sbf1 Tjp1 Farp1 Klhl20 Phactr2 Wdr7 Dstyk Traf3 Cep104 Dicer1 Pola1 Tmppe Mob1a Arfgef2 Ift122 Ltn1 Kntc1 Igf2r Zyg11b Wdfy3 Mon2 Ralgapb Hipk2 Lyst
Ppfia1 Specc1l Ddhd2 Clec16a Hip1 Spen Nynrin Tubgcp6 Septin11 Nbea Tanc1 Axin1 Trrap Arhgap35 Bbs9 Herc1 Abl1 Atl3 Sft2d2 Prr14l Depdc5 Cep350 Abca2 Baz1b Aff4
Dcaf1 Abca3 Mtmr3 Snrnp200 Atg2b Taf2 Irs1 Tut4 Arhgap31 Mast2 Cnot1 Ctdsp2 Kif1b Pex26 Mcm9 Prrc2b Iqgap1 Birc6 Eml6 Fubp3 Trappc8 Gpalpp1 Uhmk1 Rapgef6 Vwa8
Ago1 Kdm2a Man1a2 Fam91a1 Myo9b Zfp957 Aff1 Exoc6b Chd8 Tbc1d1 Vps13d Fbxw11 Klhl11 Nin Cdon Ibtk Cplane1 Sos1 Stx17 Gnpat Tfdp2 Ralgapa2 Atxn7 Tmem127 Usp24
Ttf2 Sfmbt1 Tnpo1 Ppp6r2 Topbp1 Nbas Oga Mbtps1 B4galt6 Kif15 Fanci Rnf216 Aqr Cmtm4 Rnf123 Mpdz Nf2 Wdr47 Cdan1 Aak1 Dennd4a Usf3 Pik3cb Ppp6r3 Rgp1
Arhgef11 Hcfc1 Mecp2 Akap10 Usp32 Nhlrc2 Ptar1 Sbno1 Icmt Arhgef17 Dennd4c Kif13b Avl9 Vps13c Fam168b Ago2 Itsn1 Strn Rapgef1 Mapkap1 Prkacb Nsd2 Rnf14 Rcan3 Raf1
Ccny Mdc1 Agl Dip2a Ankib1 Glyr1 Fam20b Cemip2 Rab11fip3 Cep135 Osbpl11 Ncoa3 Pard3b Xpo7 Nphp1 Myo1c Arsb Ubr4 Kif3c Ap2a2 Cdc42bpa Uprt Rab3gap1 Heatr5b Gosr1
Clasp1 Camsap1 Rbsn Med14 Anapc1 Stat5b Stag1 Zdhhc5 Bdp1 Luzp1 Med13l Micall1 Tmcc2 Ppip5k1 Atrnl1 Ipo9 Ints7 Ift56 Pik3c2a Ints3 Fbxo42 Cpd Slc12a6 Epg5 Ppp4r1
Pou2f1 Man1b1 Bbx Dusp11 Pofut1 Fancm Trappc10 Atp7a Hif1an Bcas3 Uggt1 Gak Hectd3 Atg13 Huwe1 Rpap1 Stk4 Gabpb2 Gnl3l Pkp4 Loxl4 Arrb1 Atm Arnt Chd9
Macf1 Trpm7 Drosha Epn2 Celf1 Fryl Kdm4c Tmem87b Usp31 Alms1 Map3k7 Ttll5 Gdi1 Sptan1 Rab3gap2 Pip4k2b Ptk2 Dennd5b Sec14l1 Ipo8 Dock1 Kank1 Dock9 Ubr7 Ubr5
Sh3pxd2a Rps6ka2 Ubr1 Kdm5c Rbm41 Tln2 Ube3c Ncoa2 Srcap Smad5 Gnptab Pcdhgc3 Lrch3 Lin54 Scyl2 Kpna6 Zc3h7b Nfrkb Cyb5d1 Hivep1 Stk36 Apc Atp9b Rubcn Farp2
Spg11 Lmln Zcchc14 Nup205 Zmym4 Prpf8 Slc25a12 Usp6nl Slain2 Mtmr1 Ptpn21 Syne2 Ap4e1 Lmbrd2 Fkbp15 Synj1 Sel1l Gtf3c4 Edem3 Ogfod1 Dip2c Ppip5k2 Ift140 Mtmr6 Prkd1
Crot Tgfbrap1 Erlin2 Phf8 Bptf Gapvd1 Pcyt1a Pkd1 Zhx1 Rabgap1 Chmp4c Elmod2 Glt8d2 Adnp Mtcl2 Myof Tbc1d9 Kidins220 Bcorl1 Lrrk2 Pkn1 Tnrc6c Flnb Efr3a Ddi2
Ilf3 Ndst1 Nek9 Ankrd52 Tspyl4 Flii Mapk14 Ric1 Tln1 Abl2 Amotl1 Dpp8 Cdk12 Senp1 Klhdc10 Evc Nsd1 Zbtb40 Smarcc1 Snx27 Cbfa2t2 Hectd1 Ankfy1 Rapgef2 Cbx5
Lcor Herc2 Mbnl3 Specc1 Irgq Etv3 Rad54l2 Polr3a Ppm1l Notch2 Cry2 Rbl1 Gsk3b Ube3b Phlpp1 Utrn Tbc1d14 Golga3 Marchf6 Spidr Prkd3 Zc3h12c Opa1 Ctif Hectd4
Kat6a Ankrd44 Hltf Rpgrip1l Bcr Faxc Akap11 Fzd6 Smad4 Sbf2 Eaf1 Pdpk1 Dync1h1 Ptpn11 Cyfip1 Patj Edem1 Secisbp2l Pak2 Vps13b Phc3 Manba Nsd3 Bnc2 Adcy9
Hmg20a Atrn Lrba Hipk1 Ube4b Zbtb39 Erc1 Fbxl18 Adam17 Snx19 Unc119b Dlg5 Lig3 Atxn1l Arhgef12 Wbp1l Pdpr Exoc2 Atp6v0a2 Ddx6 Trappc11 Kif3b Fbxo10 Gpam Sh3rf1
Map3k3 Tnpo2 Neurl4

Gene list: Genes Down-Regulated In Cysteamine Treated STHdhQ111 Vs Control GSE129143
Study: GSE129143
